# CPC007 HT29 24H-BRD-K05326558-10.0

Organism: Homo sapiens
Source: Enrichr library LINCS L1000 Chem Pert
Set type: genes differentially expressed after treatment with a drug or compound
Resource: https://clue.io/

Up-regulated or higher (48):
PPP1R14B, ZNHIT6, CCL17, ZNF79, ZP2, ZZEF1, NRF1, HNRNPDL, NABP1, ZNHIT3, SMYD3, YRDC, AURKA, ZNHIT1, ZNF93, B3GNT1, ZRSR2, AKIRIN2-AS1, ABCD3, MST1R, DDR2, ZYX, ZPBP, ZNF84, ZNF839,
PIP4K2A, ZSCAN12, ANAPC5, RFX5, KAZALD1, DDB1, ATP2A3, ADA, ZSCAN16, GNA15, CCZ1, POLR1HASP, GYG2, ADRB3, ZNRF4, BMAL1, CACNB1, RNH1, ZNHIT2, ZNF783, ZNF787, PRY, ANXA11

Down-regulated or lower (36):
- ZXDB (zinc finger X-linked duplicated B)
- HHLA1 (HHLA1 neighbor of OC90)
- PTGES (prostaglandin E synthase)
- ZWILCH (zwilch kinetochore protein)
- DCAF6 (DDB1 and CUL4 associated factor 6)
- ZWINT (ZW10 interacting kinetochore protein)
- GABBR2 (gamma-aminobutyric acid type B receptor subunit 2)
- C19orf53 (chromosome 19 open reading frame 53)
- ANXA2P2 (annexin A2 pseudogene 2)
- ZNF821 (zinc finger protein 821)
- BAIAP2 (BAR/IMD domain containing adaptor protein 2)
- AKAP13 (A-kinase anchoring protein 13)
- NTRK2 (neurotrophic receptor tyrosine kinase 2)
- BNIP3 (BCL2 interacting protein 3)
- CETN3 (centrin 3)
- MLNR (motilin receptor)
- MBNL1 (muscleblind like splicing regulator 1)
- OTOF (otoferlin)
- CTDSP2 (CTD small phosphatase 2)
- ZNF83 (zinc finger protein 83)
- CMAHP (cytidine monophospho-N-acetylneuraminic acid hydroxylase, pseudogene)
- ADM (adrenomedullin)
- RBMS1 (RNA binding motif single stranded interacting protein 1)
- ALDOB (aldolase, fructose-bisphosphate B)
- ADCY9 (adenylate cyclase 9)
- CBLB (Cbl proto-oncogene B)
- ATP2A3 (ATPase sarcoplasmic/endoplasmic reticulum Ca2+ transporting 3)
- FEN1 (flap structure-specific endonuclease 1)
- CLCNKB (chloride voltage-gated channel Kb)
- ABR (ABR activator of RhoGEF and GTPase)
- CDC25A (cell division cycle 25A)
- EPB41L1 (erythrocyte membrane protein band 4.1 like 1)
- ITGA6 (integrin subunit alpha 6)
- GZMK (granzyme K)
- FZD9 (frizzled class receptor 9)
- ITGA5 (integrin subunit alpha 5)
